Set: quinidine-5793
Species: Homo sapiens
Database: Harmonizome dataset CMAP Signatures of Differentially Expressed Genes for Small Molecules
Set type: small molecule perturbation
Association: gene-small molecule associations by differential expression of gene following small molecule perturbation
Measurement: gene expression by microarray

Increased expression (98):
ACAN, AKAP11, AKAP5, ALPK1, ASIC1, ASPHD1, ATP9A, BMP7, CAMK4, CCDC85C, CCL27, CCT6B, CD58, CD79B, CDC14A, CEACAM7, CHST4, CLDN17, CLUL1, COL7A1, DDO, DMBT1, DST, DYNC1LI2, EZH1,
FBXL8, FBXO2, FGD2, FSCN3, FUT6, GAPDHS, GJA4, GJA8, GK, GRK3, HHIPL2, HLA-DOA, HLCS, HMG20B, HMOX1, HSD17B6, HUWE1, ICMT, ICOSLG, IFT27, IRF4, JAK3, KCNJ5, KCNN1, KIF13A,
KMT2A, KRTAP1-3, LOC100294391, MAPRE3, MLLT10, OR2W1, PAPPA2, PARP3, PCDHB1, PDE10A, PKD1, PPARD, PTPN21, PVR, PWAR5, RAB27B, RBPMS, RECQL5, ROM1, RRN3P1, S100A13, S1PR1, SEMA4D, SERPINI2, SEZ6L,
SH2B1, SH3BP1, SLC25A21, SLC35D1, SLC6A20, SLCO2A1, SLCO2B1, SPIB, SPOCK2, ST18, STAB1, STUM, SULF1, TFR2, TRAC, TRIM22, TRPM3, TSC22D3, TTLL5, TUBA3C, WDR25, ZNF224, ZNF506

Decreased expression (100):
RHOBTB2, TRPV1, CISH, WNT7A, PFKFB3, MANBA, MRM1, GMEB1, USP18, RIBC2, MNX1, TMEM8B, JAM3, ECM1, AXIN1, WDR33, DBF4B, ALDH2, ADTRP, DDIT4, MOXD1, FKBP10, IFIT2, KRT86, CLUHP3,
CEMIP, TUT1, ZNF778, PRSS16, KCNS3, ARID3A, EGR2, TBC1D19, TCF7L1, FKBP1B, BEND5, SETBP1, PHEX, TUBA4B, H3C3, NHEJ1, ARHGAP10, ZNF204P, FRS3, HROB, IL2, UNC119, USP27X, GAN, CCNO,
KIRREL1, GALE, PPP1R3C, PACS1, AGO4, EYA4, TFRC, FBXL7, ATAT1, TRIM21, CORO2A, ZNF862, CUL9, LOC257152, CCDC71, ACSL4, CYP2R1, CLEC16A, PTDSS2, MMRN2, ZNF76, MAGEH1, MATN3, OSMR, TIMM50,
ZFHX3, YPEL1, HERC6, SH2D2A, INF2, ARHGEF17, TRAF2, MYO1F, ZNF510, CARM1, TEP1, H1-3, NDRG1, ALAS1, URB2, C1R, KIAA1549L, LOC100286895, ARHGEF6, NT5M, CA11, A1CF, BET1L, LHPP, PLAT
